Organism: Homo sapiens
Source: Enrichr library LINCS L1000 Chem Pert
Set type: genes differentially expressed after treatment with a drug or compound
Resource: https://clue.io/

Up-regulated or higher (63):
TPI1, ST3GAL6, ADA, LAMB4, NR2F6, ACAA2, UBQLN2, CACNA1I, IL17RC, DR1, ATP2B3, INKA2, RAD50, ODR4, BCLAF1, MPP3, ID4, ABCF2, ZSCAN32, ITGB3, SLC26A1, PTK2B, BCR, CD164, TAF1A,
C1orf116, DYSF, SZRD1, CEP104, ENDOU, KDM4C, EI24, H2BC8, BCL7C, HTR5A, LMX1B, RNF34, EPS8, RREB1, INVS, CAPN10, DECR2, TADA3, CAPG, PRPF18, ARHGAP25, TMT1A, NFATC4, BAHCC1, SH3BP5,
TBC1D1, H2BC4, KAZALD1, CHD8, ARHGAP26, OPRM1, DYRK2, FAM149B1, ELF5, PNP, ACAD8, CCND2, ID3

Down-regulated or lower (52):
GPLD1 FLT1 ARL1 MYL9 ANKLE2 FLNA TMCO1 SYPL1 DNAJA2 LRRC41 FOLH1 CDT1 CD81 ACTB EIF4EBP1 ANXA3 ATP2A3 CDKN1A NRP1 CES3 ALDH3B1 CDHR5 KIF14 DUSP3 CDK16
AMD1 MYDGF KHDC4 EED LAGE3 APBA3 ANKHD1 FXYD3 ERC2-IT1 CASKIN2 ADRB1 TIMM9 GJB3 DHX9 HUS1 LSR DCAKD TM9SF3 CDC14A CCDC15 ANKRD12 CLN3 GABRG2 PMS2P3 PSME2
WASF3 ALOX12

Set: CPC016 MCF7 24H-ehna-10.0
